Chlorhexidine (diacetate)_J82
Homo sapiens, Harmonizome dataset Tahoe Therapeutics Tahoe 100M Perturbation Atlas

Chlorhexidine (diacetate) perturbation in J82 cell line (Tahoe Therapeutics)

Set type: drug perturbation
Association: gene-drug perturbation associations by differential expression of gene following drug perturbation
Measurement: gene expression by RNA-seq

Increased expression (100):
SERPINE1, PLOD2, ERBIN, ZNF841, EXT1, MYH9, DST, ATP13A3, SET, KLF7, ELL2, TPM3, CALR, PALM2AKAP2, CD59, HNRNPA1, PODXL, NAMPT, RPL35A, FLNB, CD44, HEG1, B4GALT5, HLA-A, HSP90AB1,
RASA2, PHLDB2, BCL2L1, HIF1A, LDHA, NUP58, RPS3, NEK7, DCBLD2, SMURF2, PTK2, MYL6, SMAD3, ENO1, UGCG, HNRNPU, ARGLU1, RPL26, PPME1, BCAR3, RPL23, HSP90AA1, ATAD2, EIF4G1, RPS12,
PTPN1, ITGB1, UACA, TMSB10, PDIA6, PTPN12, COL7A1, MKI67, PTBP2, DNAJC5, SPOCK1, DENND5A, AKT3, ZNF148, NPM1, SMC4, COL4A2, NCOR2, RPS2, OSMR, PPP3CA, MATR3, ASAP1, UBA6, LAMC1,
AGFG1, PUM1, PICALM, ANGPTL4, ANKRD36, KLC1, CFB, BASP1, TRA2B, NUP153, SFPQ, ARRDC3, CEP250, IGFN1, B2M, GANAB, SH3RF1, SRSF5, MSN, CPSF6, RPL37A, RPL30, ITGA3, HNRNPA2B1, FAT1

Decreased expression (100):
- FTL (ferritin light chain)
- GAPDH (glyceraldehyde-3-phosphate dehydrogenase)
- ABI3BP (ABI family member 3 binding protein)
- NALF1 (NALCN channel auxiliary factor 1)
- FN1 (fibronectin 1)
- INTS6 (integrator complex subunit 6)
- MAP1B (microtubule associated protein 1B)
- DEK (DEK proto-oncogene)
- FTH1 (ferritin heavy chain 1)
- HLA-B (major histocompatibility complex, class I, B)
- HSPA5 (heat shock protein family A (Hsp70) member 5)
- AHNAK (AHNAK nucleoprotein)
- IARS1 (isoleucyl-tRNA synthetase 1)
- SQSTM1 (sequestosome 1)
- SLIT2 (slit guidance ligand 2)
- SCD (stearoyl-CoA desaturase)
- IGFBP3 (insulin like growth factor binding protein 3)
- POTEF (POTE ankyrin domain family member F)
- ZSWIM6 (zinc finger SWIM-type containing 6)
- ABL2 (ABL proto-oncogene 2, non-receptor tyrosine kinase)
- PLIN2 (perilipin 2)
- CCND1 (cyclin D1)
- COPB1 (coat protein complex I subunit beta 1)
- HSPH1 (heat shock protein family H (Hsp110) member 1)
- HSP90B1 (heat shock protein 90 beta family member 1)
- F3 (coagulation factor III, tissue factor)
- STAU1 (staufen double-stranded RNA binding protein 1)
- SEMA5A (semaphorin 5A)
- MTDH (metadherin)
- CTSD (cathepsin D)
- CANX (calnexin)
- ACTG1 (actin gamma 1)
- ABCA1 (ATP binding cassette subfamily A member 1)
- GOLGB1 (golgin B1)
- ZBTB20 (zinc finger and BTB domain containing 20)
- RAB7A (RAB7A, member RAS oncogene family)
- WASF2 (WASP family member 2)
- PKM (pyruvate kinase M1/2)
- RTN3 (reticulon 3)
- TMSB4X (thymosin beta 4 X-linked)
- MT1X (metallothionein 1X)
- NABP1 (nucleic acid binding protein 1)
- LMAN1 (lectin, mannose binding 1)
- HDLBP (high density lipoprotein binding protein)
- MAP4 (microtubule associated protein 4)
- ZCCHC7 (zinc finger CCHC-type containing 7)
- TAX1BP1 (Tax1 binding protein 1)
- BZW1 (basic leucine zipper and W2 domains 1)
- ATXN1 (ataxin 1)
- CDK6 (cyclin dependent kinase 6)
- YWHAZ (tyrosine 3-monooxygenase/tryptophan 5-monooxygenase activation protein zeta)
- PPDPF (pancreatic progenitor cell differentiation and proliferation factor)
- SLC7A11 (solute carrier family 7 member 11)
- COPA (coat protein complex I subunit alpha)
- VDAC1 (voltage dependent anion channel 1)
- MMP12 (matrix metallopeptidase 12)
- N4BP2L2 (NEDD4 binding protein 2 like 2)
- SETX (senataxin)
- PARP14 (poly(ADP-ribose) polymerase family member 14)
- DLG1 (discs large MAGUK scaffold protein 1)
- TKT (transketolase)
- ARFGEF2 (ARF guanine nucleotide exchange factor 2)
- MYOF (myoferlin)
- LARS1 (leucyl-tRNA synthetase 1)
- RPS6 (ribosomal protein S6)
- ARF4 (ARF GTPase 4)
- BCAT1 (branched chain amino acid transaminase 1)
- SLC25A36 (solute carrier family 25 member 36)
- LOC112694756 (uncharaterized LOC112694756)
- ADAMTS6 (ADAM metallopeptidase with thrombospondin type 1 motif 6)
- FNIP1 (folliculin interacting protein 1)
- GOLGA4 (golgin A4)
- CCDC80 (coiled-coil domain containing 80)
- PHACTR1 (phosphatase and actin regulator 1)
- BTG1 (BTG anti-proliferation factor 1)
- SLC38A2 (solute carrier family 38 member 2)
- MAP1LC3B (microtubule associated protein 1 light chain 3 beta)
- GBE1 (1,4-alpha-glucan branching enzyme 1)
- NIBAN1 (niban apoptosis regulator 1)
- CAVIN1 (caveolae associated protein 1)
- ZXDC (ZXD family zinc finger C)
- AFF4 (ALF transcription elongation factor 4)
- CLIC4 (CLIC family member 4)
- S100A10 (S100 calcium binding protein A10)
- CUX1 (cut like homeobox 1)
- PPFIA1 (PPFI scaffold protein A1)
- PPP1R10 (protein phosphatase 1 regulatory subunit 10)
- TPM4 (tropomyosin 4)
- PLCB4 (phospholipase C beta 4)
- RPL28 (ribosomal protein L28)
- POSTN (periostin)
- BBX (BBX high mobility group box domain containing)
- SEC31A (SEC31 homolog A, COPII component)
- EGR1 (early growth response 1)
- PACS1 (phosphofurin acidic cluster sorting protein 1)
- UBC (ubiquitin C)
- DNAJA1 (DnaJ heat shock protein family (Hsp40) member A1)
- TMEM263 (transmembrane protein 263)
- HERC4 (HECT and RLD domain containing E3 ubiquitin protein ligase 4)
- TIMP2 (TIMP metallopeptidase inhibitor 2)
